Organism: Homo sapiens
Source: Enrichr library LINCS L1000 Chem Pert
Set type: genes differentially expressed after treatment with a drug or compound
Resource: https://clue.io/

Up-regulated or higher (74):
ADAM23, ADH5, AKT1, ANGPT2, AOX1, APOC4, ARHGAP35, ARRB2, ASRGL1, BATF, C2CD5, C5, CACYBP, CD80, CD84, CDHR1, CDKN2D, CEBPB, CPA4, CYP2R1, DICER1, DMRT1, DNAH9, DRD2, DSG2,
DYNC2LI1, EIF3G, ELAVL1, EPN2, ERLIN1, ETHE1, FBN1, FBXO11, GNB5, GRID2, GRM4, GYG2, HAUS5, HEG1, HSD17B12, JUN, KCNMA1, LIMK2, MAIP1, MNAT1, MOG, MPC2, MSH6, MVB12B, MYLK,
NAXD, NOTCH1, P2RY13, PKP3, PLP1, PLS3, PLXNA1, PPARG, PPP1R14B, PTK2B, PUM2, RAB21, RAB27A, RBM15B, RPL18, RRP8, SIKE1, SKIC2, SNCA, SORBS3, SPINK2, STX1A, SYNGR3, ZNF329

Down-regulated or lower (28):
- MAP2K7 (mitogen-activated protein kinase kinase 7)
- HUS1 (HUS1 checkpoint clamp component)
- COL11A2 (collagen type XI alpha 2 chain)
- KCNA3 (potassium voltage-gated channel subfamily A member 3)
- EED (embryonic ectoderm development)
- KSR1 (kinase suppressor of ras 1)
- DDX28 (DEAD-box helicase 28)
- CASP3 (caspase 3)
- BTBD3 (BTB domain containing 3)
- ARHGAP28 (Rho GTPase activating protein 28)
- IKBKE (inhibitor of nuclear factor kappa B kinase subunit epsilon)
- NEU2 (neuraminidase 2)
- CCDC81 (coiled-coil domain containing 81)
- IFFO1 (intermediate filament family orphan 1)
- COX5B (cytochrome c oxidase subunit 5B)
- SATB1 (SATB homeobox 1)
- H2AC4 (H2A clustered histone 4)
- BAHCC1 (BAH domain and coiled-coil containing 1)
- IL16 (interleukin 16)
- CEND1 (cell cycle exit and neuronal differentiation 1)
- HSPG2 (heparan sulfate proteoglycan 2)
- H2AC6 (H2A clustered histone 6)
- ADRA1A (adrenoceptor alpha 1A)
- GPX7 (glutathione peroxidase 7)
- APBA2 (amyloid beta precursor protein binding family A member 2)
- BTN2A2 (butyrophilin subfamily 2 member A2)
- TBC1D1 (TBC1 domain family member 1)
- GAS8-AS1 (GAS8 antisense RNA 1)

Gene set: CPC004 VCAP 6H-sirolimus-10.0
